Set: vinpocetine-1557
Species: Homo sapiens
Database: Harmonizome dataset CMAP Signatures of Differentially Expressed Genes for Small Molecules
Set type: small molecule perturbation
Association: gene-small molecule associations by differential expression of gene following small molecule perturbation
Measurement: gene expression by microarray

Increased expression (98):
- SEC23IP (SEC23 interacting protein)
- SLK (STE20 like kinase)
- PTN (pleiotrophin)
- MICALL2 (MICAL like 2)
- MICALL1 (MICAL like 1)
- MRM1 (mitochondrial rRNA methyltransferase 1)
- LUZP1 (leucine zipper protein 1)
- PRDM11 (PR/SET domain 11)
- ERCC4 (ERCC excision repair 4, endonuclease catalytic subunit)
- PRRC1 (proline rich coiled-coil 1)
- PELI1 (pellino E3 ubiquitin protein ligase 1)
- STARD5 (StAR related lipid transfer domain containing 5)
- GSAP (gamma-secretase activating protein)
- METTL13 (methyltransferase 13, eEF1A N-terminus and K55)
- SLC35E3 (solute carrier family 35 member E3)
- IFT56 (intraflagellar transport 56)
- TAF12 (TATA-box binding protein associated factor 12)
- PPT2 (palmitoyl-protein thioesterase 2)
- INPP5E (inositol polyphosphate-5-phosphatase E)
- NPRL3 (NPR3 like, GATOR1 complex subunit)
- BABAM2 (BRISC and BRCA1 A complex member 2)
- HMGA2 (high mobility group AT-hook 2)
- HRH1 (histamine receptor H1)
- H2AX (H2A.X variant histone)
- CTSZ (cathepsin Z)
- KAZALD1 (Kazal type serine peptidase inhibitor domain 1)
- KLHDC4 (kelch domain containing 4)
- SPN (sialophorin)
- SAMM50 (SAMM50 sorting and assembly machinery component)
- HFE (homeostatic iron regulator)
- P2RX5 (purinergic receptor P2X 5)
- KDM5A (lysine demethylase 5A)
- ZKSCAN4 (zinc finger with KRAB and SCAN domains 4)
- RAB22A (RAB22A, member RAS oncogene family)
- TRAPPC12 (trafficking protein particle complex subunit 12)
- GOSR2 (golgi SNAP receptor complex member 2)
- SIDT2 (SID1 transmembrane family member 2)
- SMC5 (structural maintenance of chromosomes 5)
- APH1A (aph-1A gamma-secretase subunit)
- RANBP3 (RAN binding protein 3)
- PARP16 (poly(ADP-ribose) polymerase family member 16)
- GNB3 (G protein subunit beta 3)
- ZMYM2 (zinc finger MYM-type containing 2)
- SLC17A9 (solute carrier family 17 member 9)
- SPART (spartin)
- FKBP9 (FKBP prolyl isomerase 9)
- ABCG4 (ATP binding cassette subfamily G member 4)
- PCSK1N (proprotein convertase subtilisin/kexin type 1 inhibitor)
- IL27RA (interleukin 27 receptor subunit alpha)
- NR4A2 (nuclear receptor subfamily 4 group A member 2)
- AGRP (agouti related neuropeptide)
- FAS (Fas cell surface death receptor)
- VRK3 (VRK serine/threonine kinase 3)
- CLIC4 (CLIC family member 4)
- CLEC11A (C-type lectin domain containing 11A)
- CCR1 (C-C motif chemokine receptor 1)
- TTC23 (tetratricopeptide repeat domain 23)
- CANT1 (calcium activated nucleotidase 1)
- TBC1D22A (TBC1 domain family member 22A)
- ZNF771 (zinc finger protein 771)
- USF2 (upstream transcription factor 2, c-fos interacting)
- EVL (Enah/Vasp-like)
- AK1 (adenylate kinase 1)
- GSK3A (glycogen synthase kinase 3 alpha)
- ATXN7L3B (ataxin 7 like 3B)
- RPS11 (ribosomal protein S11)
- MYO1C (myosin IC)
- DAXX (death domain associated protein)
- MED9 (mediator complex subunit 9)
- CTSB (cathepsin B)
- COPS5 (COP9 signalosome subunit 5)
- MBOAT7 (membrane bound acylglycerophosphatidylinositol O-acyltransferase MBOAT7)
- TRPM3 (transient receptor potential cation channel subfamily M member 3)
- SLC19A1 (solute carrier family 19 member 1)
- TRAIP (TRAF interacting protein)
- NDRG2 (NDRG family member 2)
- NENF (neudesin neurotrophic factor)
- ZNF202 (zinc finger protein 202)
- RGS10 (regulator of G protein signaling 10)
- FOXK2 (forkhead box K2)
- MPZL1 (myelin protein zero like 1)
- FAM149B1 (family with sequence similarity 149 member B1)
- HIF1AN (hypoxia inducible factor 1 subunit alpha inhibitor)
- FANCA (FA complementation group A)
- CRNKL1 (crooked neck pre-mRNA splicing factor 1)
- HK2 (hexokinase 2)
- GIMAP5 (GTPase, IMAP family member 5)
- IDS (iduronate 2-sulfatase)
- RTL10 (retrotransposon Gag like 10)
- MXD4 (MAX dimerization protein 4)
- INPP4A (inositol polyphosphate-4-phosphatase type I A)
- SPPL2B (signal peptide peptidase like 2B)
- MMP14 (matrix metallopeptidase 14)
- PCIF1 (phosphorylated CTD interacting factor 1)
- DBF4 (DBF4-CDC7 kinase regulatory subunit)
- PRPH (peripherin)
- YWHAH-AS1 (YWHAH antisense RNA 1)
- WNT10B (Wnt family member 10B)

Decreased expression (99):
- TENT5A (terminal nucleotidyltransferase 5A)
- MNDA (myeloid cell nuclear differentiation antigen)
- KIFBP (kinesin family binding protein)
- NFKBIA (NFKB inhibitor alpha)
- MYO19 (myosin XIX)
- BDH1 (3-hydroxybutyrate dehydrogenase 1)
- MBIP (MAP3K12 binding inhibitory protein 1)
- MAPKBP1 (mitogen-activated protein kinase binding protein 1)
- GBP2 (guanylate binding protein 2)
- RPRD2 (regulation of nuclear pre-mRNA domain containing 2)
- STARD3 (StAR related lipid transfer domain containing 3)
- PHLDA3 (pleckstrin homology like domain family A member 3)
- CTNNAL1 (catenin alpha like 1)
- CD69 (CD69 molecule)
- KRT38 (keratin 38)
- RANBP6 (RAN binding protein 6)
- CASP8AP2 (caspase 8 associated protein 2)
- PADI1 (peptidyl arginine deiminase 1)
- VPS39 (VPS39 subunit of HOPS complex)
- P2RY2 (purinergic receptor P2Y2)
- RNF170 (ring finger protein 170)
- OR1D2 (olfactory receptor family 1 subfamily D member 2)
- ALS2CL (ALS2 C-terminal like)
- WDR19 (WD repeat domain 19)
- GUF1 (GTP binding elongation factor GUF1)
- COMMD10 (COMM domain containing 10)
- DCLRE1A (DNA cross-link repair 1A)
- SYT13 (synaptotagmin 13)
- PSKH1 (protein serine kinase H1)
- RTN3 (reticulon 3)
- KIAA0753 (KIAA0753)
- RPL23AP32 (ribosomal protein L23a pseudogene 32)
- TRAPPC11 (trafficking protein particle complex subunit 11)
- GPATCH2 (G-patch domain containing 2)
- TJP2 (tight junction protein 2)
- FBXO5 (F-box protein 5)
- SLN (sarcolipin)
- MYO5C (myosin VC)
- RFPL3 (ret finger protein like 3)
- HSPA4L (heat shock protein family A (Hsp70) member 4 like)
- EIF2AK3 (eukaryotic translation initiation factor 2 alpha kinase 3)
- TIAM2 (TIAM Rac1 associated GEF 2)
- PALB2 (partner and localizer of BRCA2)
- RNF103 (ring finger protein 103)
- ANXA6 (annexin A6)
- PNPLA6 (patatin like domain 6, lysophospholipase)
- ARMC7 (armadillo repeat containing 7)
- CD302 (CD302 molecule)
- LACTB2 (lactamase beta 2)
- EIF2AK2 (eukaryotic translation initiation factor 2 alpha kinase 2)
- RSBN1 (round spermatid basic protein 1)
- NAA16 (N-alpha-acetyltransferase 16, NatA auxiliary subunit)
- ZNF282 (zinc finger protein 282)
- NOCT (nocturnin)
- ZNRD2 (zinc ribbon domain containing 2)
- SLC9A1 (solute carrier family 9 member A1)
- ELP5 (elongator acetyltransferase complex subunit 5)
- TSEN34 (tRNA splicing endonuclease subunit 34)
- HACD2 (3-hydroxyacyl-CoA dehydratase 2)
- RAB8B (RAB8B, member RAS oncogene family)
- ERAL1 (Era like 12S mitochondrial rRNA chaperone 1)
- MOSPD3 (motile sperm domain containing 3)
- PHLPP1 (PH domain and leucine rich repeat protein phosphatase 1)
- ZNF768 (zinc finger protein 768)
- AZI2 (5-azacytidine induced 2)
- GSTCD (glutathione S-transferase C-terminal domain containing)
- MLC1 (modulator of VRAC current 1)
- MAGOHB (mago homolog B, exon junction complex subunit)
- CEP85 (centrosomal protein 85)
- TBL1XR1 (TBL1X/Y related 1)
- WDR82 (WD repeat domain 82)
- POLI (DNA polymerase iota)
- PISD (phosphatidylserine decarboxylase)
- MAST3 (microtubule associated serine/threonine kinase 3)
- LZTR1 (leucine zipper like post translational regulator 1)
- MATK (megakaryocyte-associated tyrosine kinase)
- ZNF426 (zinc finger protein 426)
- OGFRL1 (opioid growth factor receptor like 1)
- RNASE6 (ribonuclease A family member 6)
- IFITM3 (interferon induced transmembrane protein 3)
- H2BC21 (H2B clustered histone 21)
- IL4R (interleukin 4 receptor)
- CALCOCO1 (calcium binding and coiled-coil domain 1)
- DNAJC3 (DnaJ heat shock protein family (Hsp40) member C3)
- ANKRD40 (ankyrin repeat domain 40)
- BCORL1 (BCL6 corepressor like 1)
- DAZAP1 (DAZ associated protein 1)
- FCGR2B (Fc gamma receptor IIb)
- ZNF606 (zinc finger protein 606)
- TRIM45 (tripartite motif containing 45)
- TMEM186 (transmembrane protein 186)
- TAC3 (tachykinin precursor 3)
- HS1BP3 (HCLS1 binding protein 3)
- RPGR (retinitis pigmentosa GTPase regulator)
- SATB1 (SATB homeobox 1)
- ARCN1 (archain 1 coat protein complex I subunit delta)
- GBA1LP (glucosylceramidase beta 1 like, pseudogene)
- KATNBL1 (katanin regulatory subunit B1 like 1)
- MT1HL1 (metallothionein 1H like 1)
